Organism: Homo sapiens
Source: Enrichr library RummaGEO DrugPerturbations 2025
Set type: genes differentially expressed after treatment with a drug or compound
Resource: https://rummageo.com/

Up-regulated or higher (1477):
SMC4, ANK2, KANSL1, SF1, WDR74, MAST4, BTF3L4, PYGO2, AP4E1, PIGQ, BEX4, WAC, FOXJ3, SP2, AP5Z1, ARL14EP, AMOTL2, WASL, CLIP1, TRIM4, SART1, ARHGAP40, PPARG, DCBLD2, CCL2,
PPP3R1, KANSL3, RETREG1, PRPF40B, RRP9, CLCN5, PSMG3, HMGA1, CIRBP, GPNMB, RNF216, EPC1, COLEC11, LPIN1, PEA15, NEURL3, ZNF212, USP47, GHITM, UHMK1, WIZ, FOSL2, NOB1, FLCN, AKAP1,
ANKRD12, SLC38A1, ADAM17, SLC7A1, POLR1A, RXRB, ATP2B1, ZNF260, BABAM2, NR1D1, GPR107, HAX1, FBRS, TAF15, WASHC4, STK24, KTN1, AKAP3, LCOR, CDC42EP3, SRSF4, URB1, DCAF12, VPS37B, VEGFA,
TRMT13, GRPEL2, G3BP1, FBXL12, INTS15, MNMIP1, CEP57, NFE2L2, MRM2, GAPVD1, DNAL4, POLR1E, XPA, MACO1, DUSP8, ELP2, DCTN1, MOCOS, EREG, TNKS, GPATCH2, DESI2, RIMOC1, PELI1, SEPHS2,
FBLL1, NHSL1, ZNF451, PCDH9, ZFAND5, ARIH1, TLK2, DROSHA, GTF2H1, SMARCC1, MLYCD, R3HDM2, CRYBG1, XPOT, KDM5C, ATF3, LARS1, KDM4A, XBP1, TRIM35, PMS2, MED10, KIF3B, KLF2, SIK3,
AZIN1, MYBL1, TAFA4, HBP1, NRP1, SLCO4C1, ULBP1, CFAP69, TRIB3, BTG1, NFX1, CREBBP, TAF4B, DOK7, MID1IP1, MARCHF6, LOC102724428, NOC4L, INTS7, CEMIP, POMT2, MPHOSPH10, PGRMC2, RTL6, TFE3,
CLINT1, SRP68, FAM167A, NUAK2, VRK2, LARP1, ZNF121, MICAL3, PHF21B, LCN2, AKNA, AARSD1, CNPPD1, NSD2, CHMP4C, STK40, SLC39A14, CPSF7, SLC1A4, FOXP1, EEF1A1, PLEKHO1, ARID1B, ICE1, ARRDC4,
MTR, KRT28, SLC23A1, PFKFB3, CXCL3, FBXO8, TNFRSF12A, MYO10, MAP4K4, C2orf68, LAYN, ADAMTS1, H1-10, ABL1, SETD2, LIMS1, SYNGAP1, NXN, FAM168B, RASAL2, MAPKAPK2, HSPA9, CEP63, EDF1, PHF20L1,
ZNF23, MMP10, TNN, TTC19, H2AC6, NTMT1, ATF6, SLC25A21, COPA, GRIPAP1, CDC14A, PABPC1, SMAD9, NAT9, TLE3, HNRNPA0, TEAD1, SPPL2B, KCTD13, ETS2, TBL1X, AKIRIN1, LURAP1L, CDC42SE2, KDM6A,
NDRG1, AOX1, FBXL20, RUFY1, EMC1, ABCE1, KIFAP3, LATS2, ATP6V0A4, SPAG9, SCRN3, ZCCHC8, SPRY4, TLK1, PCK2, YJU2B, CDK6, BRD1, RBM26, SEMA6A, SMG5, STX3, DGKE, SLC2A1, RHOB,
MTIF2, RAB3IP, ANKRD1, SIRT1, DNAJC16, LETMD1, APBB1IP, POLR1B, KDM5B, SHOC2, ANGPTL8, BDNF, HOOK1, MICAL1, UBR5, PRDX5, SLC17A2, CBARP, UBE2B, RNF126, NOL6, MAP3K2, CPA5, NDFIP2, AP3D1,
PPM1B, VPS37C, OSBPL2, MNT, BMP2, NVL, ARHGAP18, KRT81, COX19, USP4, TXNIP, PDE8A, STX16, AKAP17A, PHLDA1, MPG, GPC4, IFI16, PADI1, KAT7, ZC3H6, IL1RAP, COL5A2, CFAP210, SNX11,
MYBBP1A, TCHP, ANKRD28, XRN2, PTGES2, RBM10, FAM120A, PRELID3A, DDX54, CSDE1, BCAT1, HIP1R, PARD3, ZNF639, OSGIN2, TUBE1, USP11, TGIF1, STAMBP, GCC2, DDX27, PSAT1, PAIP2, TTC39B, OFD1,
DDX50, NAF1, NUAK1, INHBE, INO80, ABCF3, CORO1C, SRGAP1, TMEM209, SETD6, TBC1D31, ZCCHC7, PRR3, EHD4, CXCL2, NSUN6, IRAK1BP1, PUM1, HMOX1, EPRS1, ARIH2, MB21D2, OBI1, PLCXD2, HEY1,
USP7, KLF11, AEN, LTO1, TCTN3, MAK16, FHL2, NFKBIB, UCHL5, CCDC186, ZFAND1, TK2, CLDN1, MGRN1, DDX42, USP12, SPECC1, DNMT1, HNRNPH3, ARL4C, LOC102724560, CPNE1, CHAC1, ARFGAP3, TP53BP2,
REEP4, FOSB, MATCAP2, UBC, CPEB2, IFRD1, FMN1, ANKRA2, ZYX, RNASE1, ZNF146, KLF6, MKRN1, HKDC1, SGTA, IER3, IL11, SF3A2, ABRAXAS2, YIPF4, ZC3H15, CCNJL, CSNK2A2, DNAJC9, GPR37,
DOT1L, BRAF, GATAD2B, KCTD9, GARS1, SLC38A2, VAPB, TNFSF4, ZNF598, TNFAIP3, AREG, FBXW9, SERINC1, FOXO3, MCL1, PAX6, ERRFI1, KIFC3, ZNF438, VPS39, MXD1, GPS2, UCK2, OSBPL3, CCDC50,
OSMR, CFAP73, ZNF623, DUSP6, SHANK2, DDX59, NAA50, RGS9BP, STC2, ZNF628, SVIL, MAFG, STAG2, CTIF, PPIL4, ACAD10, ARL13B, SPTLC2, IRF2BP2, HECA, BRD2, TRAF3, FAM53C, LARP6, WASF2,
THRAP3, RAB21, ATXN7L3B, MAP4, SCAMP4, LIF, GPATCH8, ZNF75A, SMARCAD1, PITRM1, LENG1, KDM5A, GNAI1, WDR43, SMOX, TCEA1, BRD4, ZBED4, TMEM33, DMAP1, ZNF638, YIPF5, ZHX2, HDAC2, RAPGEF1,
ATP9A, TRAF1, NARS1, MSH5, ZNF707, IRAK1, UPF3B, KCTD20, TUBGCP3, CLASP2, PDPK1, BTBD10, BICDL1, TASP1, MARCHF1, EIF3J, MIURF, ASNS, ETV5, MFSD2A, SMAD3, CXCL8, ZC3H8, SDCCAG8, SERINC3,
BOD1, ATXN2L, RAD23A, SMAD2, VAPA, RMND5A, SNAPC1, DENND4B, DNAJB9, FNIP2, FN3KRP, ABL2, DPM2, SARS1, ADO, MYC, POLR1F, MTMR3, YRDC, UTP25, IPO5, RIPK2, ANKRD30A, VARS1, ZZZ3,
WIPI1, ETS1, HNRNPD, BRPF3, F8A2, PPRC1, GPR68, ACTR3B, NEK7, MAP1B, UGGT2, NOL9, VEZF1, TACC2, IFT38, DGKD, ZNF33B, HEATR1, SGMS2, POLD1, STAT4, PITPNC1, OCIAD1, ABHD4, TCF20,
FAM131A, RUNX1, NOLC1, GOSR1, GTPBP2, SLC43A2, XPO6, SEPSECS, SPRY2, JADE3, PI4K2A, PIP5K1A, NEDD4L, ASCC2, FOXO1, TGIF2, CDK17, BEND7, HOXB9, ADAMTS6, SNX5, VSIG2, MTHFD1L, MRPS30, KIF5B,
GABARAPL1, TNRC18, MAB21L3, DLGAP4, RBM39, GGNBP2, CLK4, SPAG1, PER2, FAM193A, CITED2, ATP2A2, CNTRL, GDF15, MYO5B, CTPS1, DDI2, STAM, TAX1BP1, TRA2B, SRSF10, CREB5, RASSF1, ZNHIT6, CEBPB,
SGPL1, EIF2S2, FBXW4, PRDM1, KMT5B, PMAIP1, PREX1, PROC, WDR90, LARP4, DXO, STAT1, FAM107B, FBXO32, FBXO7, RHBDD2, ZSCAN25, PHLPP1, ATP6V0A1, PRPF38A, BRF2, ZSWIM6, COLGALT1, UBE3A, BAG1,
MBIP, ZMIZ2, COBLL1, RCAN1, PPT1, MTMR14, POFUT2, VAMP7, RAP1B, AKAP12, STRN4, HNRNPU, KLF10, ZFAND3, CWC27, PRNP, PIM3, KHSRP, ARHGAP26, PTBP1, GNL2, LTBR, NLRP4, ABCB4, KLHL24,
GNAQ, TMEM101, PPAN-P2RY11, TLE1, NSRP1, CCNY, SLC35D1, ARHGAP6, RNF40, CEP112, SLC3A2, ARHGAP42, IGF2BP3, DNAJC21, GPAT3, NOP14, TBCEL, FLRT3, YTHDF1, FRMD6, ARHGEF28, BCAR3, PID1, XIAP, DCP1A,
ATF4, MOK, KIDINS220, TCP11L2, RNF185, RELB, HOOK2, ANKRD11, RNF19B, AIRIM, HERPUD1, UBALD2, ZNF503, APBB2, SRFBP1, ORAI3, ATP6V0A2, EBF3, STX1A, WDFY1, XPO5, UBASH3B, DENR, DUSP3, PPP1CB,
IL1A, NIPAL3, EIF4EBP1, DDR2, ABCC5, QTRT2, TRIM25, FOXJ2, SIK2, MED19, CPA4, CFAP251, FLNC, MDM4, NEK9, EIF2B1, ATXN2, MTO1, ADAM9, MKNK2, MKRN2, NR1H2, CCAR2, USP37, MAFF,
RSRC2, GAR1, WDR3, RABGGTB, EPC2, SH2D5, ABHD5, BAZ1B, GADD45B, LRATD2, WASF1, CCDC97, TENT2, RBM33, PNRC1, ADGRG1, IER2, MSANTD4, PATZ1, PACSIN2, USP20, FAM241A, SLC30A7, WDR36, HOMER2,
POLI, JUN, RPF2, SH3RF1, EZH2, TSC2, GOLGA1, UPP1, CNST, NEDD4, MXI1, MYO1E, GOPC, IRS2, KCTD5, JDP2, ITSN2, BRD8, TAB2, LGMN, FKBP15, GPCPD1, EPHA2, PITPNB, CLIC6,
GBX2, TTC21A, CYP3A5, ZNF697, SUPT20H, METTL13, NRG1, GBE1, WDR11, CC2D1A, ENAH, SOX4, CHTF8, SLC12A4, GPT2, CNOT10, SLC30A1, DHX40, YAF2, LSM14B, CLCN7, MITF, PSME3, TRIM36, PLK2,
TNPO1, TAF1, AKIRIN2, GLIS3, FBXO11, YPEL5, KLC3, MPHOSPH8, KCNH8, HNRNPA1, YDJC, GOLT1A, PAK1IP1, PGGT1B, KCMF1, PES1, IGFBP3, SLC20A1, PUM3, FBXL3, OTUB2, EIF4A2, PPP2CA, TM9SF4, IMP4,
MTHFD2, GOSR2, PLEKHG7, OXSR1, CREBRF, TRIM47, IGF2BP2, GORASP2, SINHCAF, MEF2D, PICK1, ZSWIM4, CMIP, ARAF, DDX39B, TUFT1, TRA2A, AKAP8L, AP3B2, NPC1, MBNL2, CCDC86, UPF1, ULK1, GATA6,
DENND4A, ST3GAL1, SCAF8, DSCAM, SIAH1, PRPF38B, ODAD4, ANXA3, LMCD1, DDIT3, SCAF4, CARD10, AASDHPPT, HSPA5, CSNK1A1, ANXA1, JADE1, MICAL2, MEF2A, AP1AR, UAP1, OSBPL1A, KLHL21, SYNE1, LAMB1,
HNRNPL, FBXO25, RUSF1, SETD4, FKTN, THRB, GATAD1, PTPN13, SLCO4A1, DERL1, G6PC3, SERPINB8, HDAC5, KMT5A, DHRS2, THNSL2, SERTAD2, ZNF827, RNF13, BCL2L13, WRN, CHGB, BLOC1S2, FGF21, TRIM39,
CCNT1, AAR2, HIVEP2, PRRC2B, QKI, PHC2, AGFG1, EIF4G3, RBM28, UBAP1, RAB5A, SLC6A9, IFFO1, PTP4A1, KDM7A, BCLAF1, WHR1, NCDN, SMAD7, SPRED2, KLF7, ARHGAP39, E2F4, PALLD, CRTC2,
EDN1, IQCJ-SCHIP1, ORMDL3, NR3C1, GPATCH1, MYH9, CIRSR, DUSP5, MARK2, ZBED3, CCN2, H3-5, NMD3, BLTP3A, DLC1, TIMM44, USP15, TRIM56, ADGRG6, OSBP, RNF32, SMNDC1, METRNL, EIF3A, PEAR1,
NIP7, CCNT2, RLIM, RUNDC3B, TTF1, ATP6V1C1, ITGB1, ACOX1, NFKB2, TIMM22, POLR3E, BACH2, KPNA4, TMEM42, PHGDH, H3-3B, KATNA1, ZNF770, DNAAF9, TOGARAM1, CCDC25, PYCR1, TYW5, NEDD9, CGGBP1,
FAM184A, CUX1, FERMT2, TRIM44, EIF1, SENP6, RNF44, DYRK1B, PPP1R3B, CDK5RAP3, RNF114, TWNK, ZBTB21, KCTD16, DDX10, GTPBP1, SLC41A1, ZNF768, CDC42BPB, ZNF134, COL4A1, CBX4, NUP58, BFAR, DNTTIP1,
CDC42EP1, BRSK1, MFN2, TOP1, PAFAH1B1, KIAA0753, SFTPA2, SLC25A38, SURF6, TSTD2, PALM2AKAP2, MEIS1, ILRUN, JAK1, TSC22D2, CCPG1, HMGXB3, IARS1, TNFRSF10A, R3HDM4, ADGRE5, KIF1A, ATP13A3, CSGALNACT1, LONP1,
YME1L1, DPF2, SMG7, EIF5, ZNHIT3, NR2F2, LATS1, FLII, GNG12, HLF, CALCB, SLC60A2, AVL9, TRAK2, MARK3, ADCY7, SLC9A1, TET3, CRY1, ZNF655, SERPINE1, RRP1B, NR1D2, C15orf40, NOP2,
ALOXE3, FARSB, GIGYF2, TERF2IP, EGFR, TJP1, UBQLN1, SLC25A37, BIRC3, LTV1, NFKB1, STARD13, MAFK, RND3, SNX9, SUPT16H, DUSP11, CCNB1IP1, CCAR1, LONRF3, TIPARP, GPR176, RRS1, EPS15, LMO4,
CLCN3, DNAJC5, TNFRSF10B, SYT1, MAP3K20, RNF166, FIP1L1, RBM17, CLIC4, INTS3, SLC16A1, RMDN3, MMP1, CDPF1, NFKBIL1, TCF7L2, RC3H2, PSMD9, HSF1, NGF, WDR26, URGCP, CDIPT, WDR35, NFIL3,
SMARCB1, JPH1, TNFRSF19, FAF1, PLEKHM2, MICALL1, SLC25A32, PTPRK, ASB2, SUN2, EFHB, REXO1, IVNS1ABP, PPTC7, PPP1R3C, DOCK10, MED15, RABGEF1, HIF1AN, GTF2F2, HNRNPK, RCHY1, DHRS13, EDA2R, SUPT7L,
YTHDC1, ZNF211, YBX3, GATAD2A, MYOF, ZEB1, PDRG1, ZCCHC17, CRIM1, FAM13B, SOBP, SPIRE1, ID3, PEX12, OGT, FUT9, MAX, MED13L, KLF5, ZNF317, NUDT4, SRSF7, NBR1, QRSL1, PTPN1,
MBD1, SESN2, ATXN3, DMTF1, TBC1D9B, TNIP1, TSEN15, UBALD1, ZBTB10, LZTS1, RHBDD1, KDM6B, ZC3H7A, NHS, CNOT3, SLC7A11, DKC1, ABCC4, WARS1, ADAMTS13, HIVEP1, ILF3, PARP6, RNMT, SPOP,
SLC24A4, EIF3D, TMEM198, DAAM1, PREPL, SMG9, CYP20A1, CLCF1, CERT1, ICE2, CHIC2, ESF1, B3GALT6, PANK3, ZNF512B, INHBA, SH3D19, DYNC2LI1, DUSP16, SEC63, SLC25A25, DNAJB11, UBE2H, TAF1A, PAWR,
SOS2, SIAH2, TES, CTSL, FOXK2, PKN2, SNX18, F8A3, JMY, KLF4, ELL, PXDN, TMEM167B, KLC1, AARS1, POLR1D, DLG1, RRN3, BBC3, PSMC3IP, MRPS27, DUSP12, ANKRD42, AKTIP, WDR25,
NME6, UVRAG, CSGALNACT2, ATOSA, USP48, RANGAP1, AMPD2, ARHGEF2, MBD6, SDHAF1, FTH1, RBMS2, TMEM87A, ZFP36L1, ZNF622, ADTRP, CPEB1, LAMA4, CEBPG, ZMAT1, GPRC5A, PFAS, ALDH1A1, PSPH, NAT16,
EIF3C, CSNK1D, GOLGA6L6, COL6A2, CDV3, PHLDB2, SDAD1, PMEPA1, ANKLE2, MLLT1, SRPK2, RPN2, ABCB1, MMP16, PPFIBP1, DNAJA3, YARS1, UBA2, CCDC66, POGZ, MAP4K5, SPTBN1, ELFN2, CDC42BPA, RGS7,
TMEM185B, TARS1, GTF2E1, PCIF1, CEP120, ZNF282, INAFM2, KCNG1, PCBP2, FOXK1, EDC3, SRSF6, DBT, ETF1, SLC22A15, LYAR, FUT1, GDAP1, RCN1, CCNJ, PVR, RAB2A, PPP1R14C, RBM27, RRP12,
KDM3A, RBM5, SHISA2, COL7A1, PWP2, FUS, GIGYF1, SQSTM1, SLC35H1, PPP3CA, FAM133B, DDX56, NIBAN1, STAT3, TRIB1, TMEM52B, SENP3, G3BP2, SLC6A15, AJUBA, ANKRD13A, CSNK1E, NOG, SATB2, BAIAP2L1,
FBN1, RIOK3, C6orf89, EXOC5, CTDSP1, KANSL2, TMEM53, GATD1, FBXO28, SEC14L1, BIRC2, ZFPM1, MYCL, GNA13, PTTG1IP, RHEB, SRSF1, PDE4D, HBEGF, RNF11, LIMS4, ABTB2, GADD45A, TSC22D3, TLCD5,
RUSC2, DNAJB12, DMWD, CHERP, MYO1B, DDX49, LSM14A, TMEM186, PRMT1, FYN, MARS1, ODF2, COL4A4, RAB10, ANTXR2, PCM1, ERFE, TTC17, PDCD4, PTPDC1, RASGRP3, IL6, ELK4, KIAA0586, SUMF2,
LOC102724023, LUC7L2, PRKAR1A, TAF9, EXPH5, IKZF5, RAB3GAP1, AXL, RAD17, RRAS2, LSR, DENND2B, RPUSD2, SHMT2, CYP3A4, EZH1, SSRP1, RPS6KA5, UBXN11, DDIT4, PRRC2A, ATP6V1D, EEF2, VGLL3, KDSR,
RO60, BICC1, GATC, HMGB2, USP36, WDR45B, TRIT1, DDX3X, PRTG, ALPK2, SH3BP4, SPECC1L, H1-0, CCDC47, MAPRE3, RBFOX2, ATXN7, ZNF787, CARS1, TRIM11, GRK2, VARS2, BLTP3B, SLU7, CPSF1,
ZHX3, RNASE7, MTA1, RNF138, EZR, ATG13, CTR9, RND1, TRMT61A, ARFGAP2, NABP1, HGS, SLC7A5, ZNF316, OXR1, CYP3A7-CYP3A51P, HAPSTR1, AP1B1, STOML1, LRRFIP1, NAT10, VLDLR, SNTB1, NFE2L1, CYLD,
OGA, SND1, BCL7B, CNOT1, HSD17B2, CCDC9, CDHR2, TMEM67, CDH2, FGFR1, PNPLA2, SNW1, DPH2, MAP1LC3B, EAF1, MLLT10, GMNN, GJA1, IP6K3, BMAL1, ABCF2-H2BK1, ENSA, PPP1R15A, PRPSAP2, RNF10,
ZNF740, SIRAL2

Down-regulated or lower (1496):
A4GALT AATF ABHD10 ABHD13 ABHD14A ABHD14B ABHD15 ABHD17A ABHD3 ABHD8 ABRACL ACBD4 ACIN1 ACOT13 ACTG1 ADAM19 ADAMTS7 ADAP2 ADD3 ADGRA3 ADGRL2 ADH5 ADIPOR2 ADORA1 ADORA2B
ADPRS AGAP3 AGFG2 AGRN AHCYL2 AHDC1 AHSA1 AIFM1 AJM1 AKAP8 AKR1B1 AKR1B10 AKR1C1 AKT1 ALDH1B1 ALDH3A2 ALG6 ALS2 AMBRA1 AMY2B ANAPC15 ANAPC2 ANKH ANKRD13B ANKRD22
ANKRD52 ANKRD6 ANKRD9 ANLN ANP32A ANXA6 AP1S1 AP3M1 APEX2 API5 ARHGAP21 ARHGAP9 ARHGEF10L ARHGEF25 ARHGEF39 ARHGEF40 ARID4A ARL2 ARL6IP1 ARLN ARMCX2 ARPC1A ARPC1B ARPC2 ARPC5
ARPC5L ARRDC1 ARSJ ASF1B ASRGL1 ATG2A ATG4A ATG4C ATL3 ATOH8 ATP10B ATP1B1 ATP2B4 ATP5F1A ATP5F1C ATP5MC1 ATP5MC3 ATP5ME ATP5MF ATP5MJ ATP5MK ATP6V0E1 AURKA B3GNT2 B4GALNT4
B4GALT4 B4GAT1 BABAM1 BAG3 BAHCC1 BAHD1 BAIAP2 BAMBI BARD1 BAX BCL7C BCL9 BCL9L BCORL1 BID BIRC5 BLACAT1 BLOC1S4 BOLA1 BOLA2B BOLA3 BORA BRI3BP BRINP1 BTBD3
BTBD8 BTN3A3 BUB1 BUB1B BZW1 C11orf58 C11orf98 C12orf43 C12orf75 C14orf119 C19orf47 C1GALT1C1 C1orf115 C1orf216 C1QL1 C1QTNF6 C2orf72 C5orf24 C6orf62 CA12 CA2 CACNB3 CACYBP CALM1 CALM2
CALM3 CAMK2G CAMKV CAMLG CAND1 CANT1 CAP1 CAPN1 CAPN5 CAPRIN1 CAPRIN2 CAPZA1 CARHSP1 CARM1 CASQ1 CASQ2 CASTOR1 CAVIN1 CBFB CBR1 CBX2 CBX3 CBX8 CCDC117 CCDC134
CCDC167 CCDC18 CCDC28B CCDC77 CCHCR1 CCM2 CCNA1 CCNB1 CCND1 CCNE1 CCNE2 CCNF CCNG1 CCT2 CCT3 CCT4 CCT6A CCT7 CCT8 CD24 CD58 CD70 CD83 CD9 CDC20
CDC25A CDC42EP4 CDC5L CDCA3 CDCA5 CDH6 CDIP1 CDK1 CDK2 CDKN2C CDR2 CELSR2 CEMIP2 CENPA CENPT CENPW CENPX CEP15 CEP97 CERK CFAP206 CFHR3 CFL2 CGN CHAF1B
CHD4 CHDH CHMP1A CHMP7 CHORDC1 CHRNA5 CHST12 CHST14 CHSY1 CIAO1 CIAO3 CIP2A CISD1 CKAP4 CLCN2 CLDN2 CLDN4 CLIC1 CLIC5 CLMB CLNS1A CLSPN CNN3 CNOT9 CNPY4
COA3 COL8A1 COLEC12 COPB1 COPB2 COPG1 COPS6 COPS9 COQ2 CORO2B CORO6 COX14 COX6B1 COX7B COX7C CPNE3 CPPED1 CPSF3 CRLF3 CRYBG3 CRYZ CSDC2 CSE1L CSKMT CSTF1
CTBP2 CTNNAL1 CTNNB1 CTTNBP2 CUL2 CUTA CWC15 CXXC1 CXXC5 CYB5A CYBC1 CYP26A1 DAB2 DAD1 DAG1 DAXX DBI DBNL DCBLD1 DCDC1 DCK DCLK1 DCTN2 DDAH1 DDHD1
DDX17 DDX23 DDX39A DDX5 DDX56 DENND10 DERPC DHRS1 DHRS9 DHX15 DHX16 DHX9 DICER1 DIPK2A DLGAP5 DMBX1 DMXL2 DNA2 DNAH11 DNAJA1 DNAJB1 DNAJB5 DNMT3B DOK1 DOK4
DOP1B DPY19L1 DPYSL2 DPYSL3 DPYSL5 DSCC1 DSE DTX2 DUS2 DUSP14 DYNC1I2 DYNLL1 DYNLT3 DYRK2 DZIP1L E2F2 E2F8 ECHS1 ECI2 ECT2 EDEM2 EDN2 EEF1AKMT2 EEIG2 EEPD1
EFCAB14 EFL1 EFNA2 EFNA3 EFNA4 EFNB1 EGFLAM EHD1 EHD3 EHHADH EHMT1 EHMT2 EI24 EID1 EIF2A EIF2AK2 EIF3E EIF3I EIF3L EIF3M EIF4A3 EIF4E2 EIF4H ELF2 ELOVL4
ELOVL6 ELP5 EMC6 ENDOD1 ENO2 ENO3 ENPP4 ENPP5 EOMES EPB41L1 EPB41L3 EPDR1 EPHA7 ERC2 ERCC6L ERG28 ERGIC2 ERLIN1 ESPL1 ESS2 EVA1A EVA1B EXO1 EXOSC4 EXT2
EXTL2 EXTL3 EYA3 FAAP24 FABP5 FAM114A1 FAM120B FAM168A FAM171A1 FAM171B FAM20C FAM217B FAM32A FANCF FANCG FASN FASTKD2 FASTKD5 FAT2 FAXC FBH1 FBXL19 FBXL5 FBXO44 FBXW2
FCHSD1 FDFT1 FEN1 FGF5 FGFR3 FHOD1 FIGNL1 FILIP1L FIRRM FKBP1B FKBP4 FKBP7 FKBPL FLVCR2 FLYWCH2 FMNL3 FMO4 FOXA1 FOXD2 FOXM1 FOXO6 FRMD8 FSCN1 FUCA1 FUOM
FUT8 FZD1 FZD2 FZD4 FZD7 FZD8 FZD9 GABRA2 GALNT11 GALNT12 GAS1 GAS2L1 GATA2 GCA GCNT2 GDE1 GEMIN4 GEMIN6 GET1 GJB3 GJB4 GJB5 GJD3 GLCE GLI2
GLRB GLT8D1 GLUL GM2A GMIP GMNN GMPS GNAI2 GNAZ GNB4 GNG5 GNPAT GNPTAB GOLGA6L25 GOLIM4 GPR161 GPR85 GPRASP2 GPRIN1 GPSM2 GRB7 GRID1 GSTA4 GSTK1 GSTO1
GTF2B GTF2H4 GTSE1 GUK1 GVQW3 H2AX HACL2 HASPIN HAT1 HAVCR1 HCFC1 HCN3 HDAC10 HDAC7 HDHD3 HEATR6 HEXIM1 HFE HILPDA HJURP HMGB1 HMGB3 HMGCR HMGCS1 HMGN2
HMGN3 HMGN4 HMMR HNF1B HNRNPDL HNRNPF HNRNPH2 HOXA10 HOXB4 HOXB5 HOXB6 HOXB7 HOXC6 HOXC8 HOXC9 HPRT1 HPS3 HPS6 HROB HS3ST1 HSBP1L1 HSD17B4 HSD17B7 HSP90AA1 HSP90AB1
HSP90B1 HSPA1A HSPA1B HSPA1L HSPA2 HSPA4 HSPA4L HSPA6 HSPA8 HSPB1 HSPD1 HSPE1 HSPH1 HYAL2 ID1 ID2 IDH1 IFIH1 IGBP1 IGSF3 IGSF8 IGSF9 IKBIP IL10RB IL17RA
IL17RD IL27RA IL4R IL7 ILF2 INF2 INO80E INPP5D INPP5F INSC INSIG1 INTS2 INTS8 IPO8 IRF2 IRX3 ISCA2 ISG15 ISOC1 ITGA5 ITGB1BP1 ITGB3BP ITPRIPL1 JADE2 JCAD
JKAMP JMJD6 JRK JSRP1 KANK1 KANK2 KANTR KAT14 KBTBD3 KBTBD6 KCNJ1 KCNJ8 KCNK13 KCNMB4 KCTD14 KDELR3 KDM2B KHDC4 KHDRBS1 KIAA0930 KIAA1143 KIAA1549 KIAA2013 KIF11 KIF15
KIF20A KIF20B KIF22 KIF26A KIFC1 KIFC2 KLF13 KLHDC10 KLHL13 KLHL22 KLHL23 KLHL42 KNSTRN KPNA2 KPNA3 KRABD3 KRT8 KYNU L3HYPDH LACTB LAMTOR2 LAMTOR4 LAP3 LBR LDB2
LDHA LDHB LDHC LDLR LDLRAP1 LGALS1 LGR4 LHX1 LHX2 LMBR1 LMNB1 LOXL1 LPAR5 LPCAT1 LPCAT4 LRATD1 LRFN1 LRFN4 LRIF1 LRIG1 LRP5 LRP8 LRPAP1 LRRC1 LRRC14
LRRC32 LRRC41 LRRC45 LRRC4B LRRC8E LSM12 LSM2 LSM3 LSM7 LTA4H LUC7L3 LURAP1 LYN LYPD6 LZIC LZTS2 MACROH2A2 MAD1L1 MAGED2 MAGED4 MAGEH1 MANEA MANF MAP1S MAP3K11
MAP3K21 MAP3K4 MAP3K5 MAP3K9 MAPRE2 MAPT MARCHF9 MARCKSL1 MAT2A MBOAT1 MBOAT2 MCM10 MCM3 MCM4 MCM6 MCM7 MCTP2 MDH1 MEGF8 MELK METAP2 METTL14 METTL21A METTL3 MEX3A
MFAP3L MFN1 MFNG MFSD11 MGAT4A MGST1 MGST3 MINK1 MISP MITD1 MKI67 MLKL MLLT11 MMD MMP15 MMS22L MNX1 MOGAT1 MOGAT2 MORC4 MPC2 MPLKIP MPP2 MRE11 MREG
MRPL11 MRPL12 MRPL13 MRPL14 MRPL16 MRPL18 MRPL19 MRPL34 MRPL35 MRPL39 MRPL43 MRPL46 MRPL55 MRPS17 MRPS21 MRPS22 MRPS34 MRPS35 MRPS6 MSANTD3 MSH2 MSH6 MSL1 MSL3B MSMO1
MTERF1 MTERF4 MTFP1 MTMR4 MXD3 MYADM MYBL2 MYD88 MYEOV MYO18A MYORG MYT1L MZT2B NAA15 NAA40 NAA60 NAB2 NABP2 NACC2 NANOS1 NASP NAT8 NBEAL2 NCAPG NCAPH
NCF2 NDE1 NDRG2 NDRG4 NDUFA12 NDUFA13 NDUFB10 NDUFB3 NDUFB6 NDUFS3 NDUFV2 NECTIN1 NECTIN2 NEDD8 NEIL3 NETO2 NFE2L3 NFIA NFS1 NHSL3 NIF3L1 NIN NIPAL1 NIPSNAP3A NIPSNAP3B
NKIRAS1 NME4 NMI NOD1 NOL4L NOP10 NOTCH1 NPC2 NPLOC4 NPPC NPRL3 NPTX1 NPY1R NQO1 NQO2 NR2F6 NRAS NRBP2 NREP NRM NRTN NRXN1 NSDHL NSMCE4A NTS
NUDT11 NUDT2 NUDT9 NUMBL NUP107 NUP214 NUP37 NUP85 NUSAP1 NUTF2 NXT2 OAT OAZ1 OAZ2 OBSL1 OGDH OGFR OGFRL1 OIP5 OPN3 OSBPL7 OSGEPL1 OSR2 OST4 OSTF1
P2RY1 P2RY2 PABIR2 PABPN1 PALM PAOX PARL PARP10 PARP9 PARPBP PAX8 PBK PBXIP1 PCBP1 PCDH10 PCDH15 PCDH7 PCDHGA4 PCGF3 PCLAF PCNA PCYOX1 PDCD5 PDCL PDE8B
PDGFA PDIA4 PDIA6 PDK2 PDLIM2 PDSS1 PDZD11 PDZK1 PEG10 PELI3 PET100 PFKFB4 PFN2 PGAM4 PGAP2 PGAP4 PGBD1 PGCKA1 PGGHG PGM3 PGP PHAF1 PHB1 PHETA1 PHF13
PHGDH PHLDB1 PI3 PIAS1 PIAS4 PIK3R3 PIK3R4 PIM2 PIP4K2B PITX2 PKN3 PKP3 PLCB3 PLCD1 PLCH1 PLCL2 PLD2 PLEKHA2 PLEKHG2 PLEKHO2 PLK1 PLP2 PLPP6 PLSCR1 PML
PNKD PNN POC1A POLE2 POLR2H POLR2K POLR2L POMP POTEF PPFIA3 PPIL3 PPM1H PPP1R18 PPP1R26 PPP1R9B PPP2R5D PPP4C PPY PRC1 PRDX1 PRDX3 PREB PRICKLE2 PRKD3 PRMT2
PRMT7 PRNP PROSER2 PRPF3 PRPS2 PRR14L PRRC1 PRSS23 PRXL2A PSD3 PSMA1 PSMA2 PSMA4 PSMA6 PSMB10 PSMB3 PSMC1 PSMC2 PSMD1 PSMD3 PSMD5 PSRC1 PTGFRN PTMA PTPN12
PTPN3 PTPRS PTRH2 PURA PUS7L PXYLP1 PYDC1 PYGO1 PYM1 QARS1 QSER1 R3HCC1 RAB11A RAB1A RAB20 RAB34 RAB39A RAB3A RAB3D RAB42 RAB6B RAB9B RABAC1 RACGAP1 RAD51
RAD54B RAN RANBP3 RANBP6 RAP1GAP RARS1 RASSF7 RBBP7 RBIS RBKS RBM12 RBM15B RBM47 RBM4B RBMS1 RBX1 RCC1 RDH10 REXO2 RGL3 RGPD1 RGPD4 RGS10 RGS12 RGS14
RGS2 RHOBTB1 RHOT1 RIC8B RIDA RIMKLA RIN1 RINT1 RIPOR1 RMDN1 RNASE12 RNASET2 RNF115 RNF128 RNF175 RNF26 RNFT1 RNFT2 ROMO1 RPA3 RPL11 RPL29 RPL34 RPL39L RPS10
RPS25 RPS29 RPS6KA1 RPS6KA4 RPUSD1 RPUSD3 RRAGD RRM1 RRM2 RSPH14 RSRP1 RTF1 RTKN RTL8B RTL8C RTN4 RTN4IP1 RUNDC1 RUSC1 RWDD2A S100A1 S100A10 S100A2 S100A4 S100A6
SALL1 SALL2 SAMD1 SAMHD1 SAMM50 SAP130 SAR1A SARM1 SAT2 SATB1 SAV1 SBF1 SC5D SCAF1 SCIN SCO1 SDC1 SDC2 SDC3 SDF2L1 SDHAF2 SEC24C SELENOW SEMA4B SEMA4D
SEMA5A SEMA6B SEPTIN11 SEPTIN9 SERAC1 SERF2 SERPINH1 SERTAD1 SERTAD3 SERTAD4 SF3B1 SF3B3 SFXN1 SFXN5 SGCE SGK1 SGO1 SGO2 SH2B1 SH3BGRL2 SH3D19 SH3PXD2B SHCBP1 SIMC1 SIPA1
SIRPA SIRPB1 SKA3 SKIDA1 SKP1 SLBP SLC16A3 SLC17A5 SLC25A12 SLC25A15 SLC25A19 SLC25A35 SLC25A4 SLC25A5 SLC27A4 SLC29A1 SLC29A2 SLC2A4RG SLC30A3 SLC30A6 SLC33A1 SLC35B4 SLC35E4 SLC35G1 SLC37A4
SLC38A3 SLC39A7 SLC39A8 SLC45A4 SLC46A1 SLC47A1 SLC4A2 SLC52A2 SLC5A3 SLC61A1 SLC6A6 SLCO3A1 SLITRK5 SMAGP SMARCD2 SMARCE1 SMG8 SMIM1 SMIM3 SMIM30 SMIM44 SMOX SMTN SMU1 SMYD2
SNN SNPH SNRNP35 SNRPA1 SNRPB2 SNRPD2 SNRPF SNRPG SNTB2 SNX10 SNX21 SNX3 SOAT2 SOCS5 SOS1 SOX12 SOX18 SP6 SPAG5 SPAM1 SPARC SPART SPC24 SPC25 SPEG
SPMIP4 SPNS1 SPNS2 SPSB2 SPSB4 SPTBN4 SQLE SQOR SRGAP2 SRP14 SRP19 SRRT SRSF2 SRXN1 SS18L2 SSB SSBP4 SSH2 SSH3 SSR3 ST3GAL2 ST3GAL5 STAM2 STARD3NL STARD4
STEAP1 STEAP3 STIL STIM2 STIP1 STK32A STK35 STK39 STMN1 STON1 STOX1 STOX2 SUB1 SUFU SUMO1 SUMO2 SUOX SURF4 SVIP SYCP2 SYDE1 SYNE3 SYNGR1 SYNJ2 SYNJ2BP
SYNM SYT17 SYT9 SYTL2 SYTL4 TAC4 TACC3 TACR1 TAF12 TARDBP TASOR TATDN2 TBC1D14 TBC1D2 TBC1D4 TBCC TBL3 TBPL1 TCAF1 TCAP TCEAL1 TCEAL8 TDRD7 TFAP2A TFCP2
TFDP1 TFRC TGFBRAP1 THAP11 THNSL1 THYN1 TIMM17A TIMM23 TJP2 TKT TLCD1 TLCD2 TLNRD1 TM2D2 TM4SF1 TM9SF1 TMEM11 TMEM126B TMEM14A TMEM183A TMEM203 TMEM256 TMEM263 TMEM43 TMEM50B
TMEM54 TMEM62 TMEM74B TMEM98 TMOD2 TMSB15C TMSB4X TMT1A TMT1B TMTC4 TMUB1 TNFRSF11A TNFSF9 TNS1 TNS2 TOMM5 TOMM6 TOMM70 TONSL TOPORS TP53RK TP73 TPBG TPD52 TPI1
TPM1 TPM3 TPRN TPST1 TPST2 TRABD2B TRERF1 TREX1 TRIB2 TRIM21 TRIM26 TRIM3 TRIM32 TRIM45 TRIM6-TRIM34 TRIM62 TRIP13 TRIR TRMT1L TRNAU1AP TRO TRPC7 TSEN54 TSHZ1 TSHZ3
TSKU TSLIG3A TSPAN14 TSPAN9 TSPO TSTD1 TTC39A TTLL4 TUBA1A TUBA1B TUBA1C TUBA4A TUBA4B TUBB TUBB2A TUBB3 TUBB4A TUBB4B TUBB6 TUBB8 TUBD1 TUBG1 TUBG2 TWF2 TXN2
TXNDC11 TXNDC15 U2SURP UBA3 UBA7 UBAC1 UBAP2L UBB UBE2C UBE2L3 UBE2L5 UBE2T UBL4A UBTF UGT8 UHRF1 UQCC1 UQCC5 UQCR10 UQCRB USB1 USP32 USP35 USP38 USP51
UTP18 UXS1 UXT VAMP3 VAMP8 VANGL1 VAT1 VAV3 VCL VCP VDAC1 VDAC3 VGF VIM VKORC1 VPS29 VPS33B VPS54 VPS72 VTA1 WDR1 WDR12 WDR5 WDR62 WDR91
WFS1 WNK2 WNT7A WWP1 XPC XYLT2 YAE1 YWHAH YWHAQ YWHAZ ZBED2 ZBED8 ZBTB1 ZBTB18 ZBTB7B ZC3HAV1 ZCCHC2 ZCCHC24 ZDHHC3 ZDHHC6 ZFC3H1 ZFTRAF1 ZFYVE21 ZHX1-C8orf76 ZIC2
ZMYM1 ZMYM3 ZNF143 ZNF212 ZNF281 ZNF341 ZNF346 ZNF391 ZNF436 ZNF48 ZNF483 ZNF488 ZNF512 ZNF589 ZNF618 ZNF668 ZNF669 ZNG1C ZNHIT1 ZSCAN5A ZWINT

Gene list: GSE157036,GSE166411 3 V 1 HALOFUGINONE HUMAN
Study: GSE157036, GSE166411
